# CPC005 A375 24H-fluorometholone-10.0

Organism: Homo sapiens
Source: Enrichr library LINCS L1000 Chem Pert
Set type: genes differentially expressed after treatment with a drug or compound
Resource: https://clue.io/

Up-regulated or higher (39):
ADA, ADCY9, ADH5, APOC4, ARID5B, ASGR2, ATP2B1, ATP6V0E1, CACNB2, CASP1, CAST, CD33, CLN3, COPS8, COPZ1, CYP51A1, DBI, DDX4, ENPP1, ERG28, FAM184A, FBXL12, GAPVD1, HLA-DRA, HNF4A,
HSPG2, HTR3A, ISL1, NUDT7, PCCB, PCM1, PLEKHH3, PNLIPRP2, RARB, S100A13, TBC1D1, TMEM230, WNT7A, WSB2

Down-regulated or lower (28):
- GATA3 (GATA binding protein 3)
- PIGB (phosphatidylinositol glycan anchor biosynthesis class B)
- CYLD (CYLD lysine 63 deubiquitinase)
- PRKCI (protein kinase C iota)
- C6orf62 (chromosome 6 open reading frame 62)
- KAT7 (lysine acetyltransferase 7)
- LDB3 (LIM domain binding 3)
- PRPF18 (pre-mRNA processing factor 18)
- EML3 (EMAP like 3)
- CEP131 (centrosomal protein 131)
- ANKRA2 (ankyrin repeat family A member 2)
- MRM1 (mitochondrial rRNA methyltransferase 1)
- ITGB3BP (integrin subunit beta 3 binding protein)
- EBLN2 (endogenous Bornavirus like nucleoprotein 2)
- BRD4 (bromodomain containing 4)
- AQP1 (aquaporin 1 (Colton blood group))
- CENPC (centromere protein C)
- CTNNAL1 (catenin alpha like 1)
- MAU2 (MAU2 sister chromatid cohesion factor)
- BCLAF1 (BCL2 associated transcription factor 1)
- CDKN2D (cyclin dependent kinase inhibitor 2D)
- IGFBP6 (insulin like growth factor binding protein 6)
- RRN3 (RNA polymerase I transcription factor RRN3)
- MBD3 (methyl-CpG binding domain protein 3)
- IGHM (immunoglobulin heavy constant mu)
- AKT1 (AKT serine/threonine kinase 1)
- ARFGAP1 (ARF GTPase activating protein 1)
- CHRNA4 (cholinergic receptor nicotinic alpha 4 subunit)
